CGP-71683
Homo sapiens, Enrichr library LINCS L1000 Chem Pert Consensus Sigs

Set type: genes differentially expressed after treatment with a drug or compound
Resource: https://maayanlab.cloud/sigcom-lincs/#/Download

Up-regulated or higher (237):
TNFRSF10B, PMAIP1, NUPR1, CHIC2, UFM1, VEGFA, SQSTM1, GMPPA, TTC3, NEU1, FDPS, ASS1, LST1, CTH, FADS2, FOSL1, SHMT2, MAFF, IRS2, RRBP1, INSIG1, SLC7A11, WBP2, OSER1, HSPA6,
MSMO1, BACH1, CLDN3, GOT1, SEL1L3, TBL2, TES, GRB10, SLC38A1, LDLR, SRC, IFI44L, RNMT, BCAT1, ARF4, PANK3, MXI1, MYC, ISG20, SLC7A1, HMOX1, SREBF2, EIF4EBP1, CRISPLD2, RELB,
EIF2S2, SLC1A4, LOX, DHCR7, UGDH, HBEGF, DNAJB2, PCK2, TMEM243, SLC33A1, CDKN1A, BTG1, TYROBP, PDGFC, HERPUD1, CEBPG, SMOX, LIF, CYP51A1, SRPRA, GOLT1B, ICAM1, FOSL2, CBS, GNPDA1,
EIF1, TRIM2, GADD45A, TMEM41B, WIPI1, RCN1, UAP1, SERP1, GFPT1, IRF9, BET1, ATF3, SERPINH1, FDFT1, TFG, SQLE, DNAJC3, NFIL3, SLC1A3, SLC3A2, RIT1, RPS6KA2, ASNS, TMEM39A, SEC24A,
SLC39A14, TRAM1, FNDC3A, CLGN, JUND, GTPBP2, BHLHE40, HSPA13, IL1A, SC5D, CDK2AP2, LPIN1, CREB3L2, INHBE, SEL1L, HSD17B7, ABHD4, S100P, SCD, MAP1LC3B, CTSB, IDI1, XPOT, CAPG, P2RX4,
TRIB3, GLRX, NSDHL, STC2, NPC2, GOLGA5, DAP, INHBA, PPIB, MSLN, DNAJB9, NAMPT, CCPG1, PER1, PYCR1, WDR45, PRSS8, SPRED2, DDIT3, CD55, PGD, LSS, ATP2B1, HMGCR, KLHL24,
SEC24D, SLC38A2, PTX3, COPG1, SFTPB, IER3, ATF4, TIPARP, NKX2-1, HMGCS1, FKBP11, G6PD, ACSL3, CBLB, SEC61A1, MKNK2, FICD, FADS1, PHGDH, SDC4, NRBF2, FBN2, ARHGEF2, EIF2AK3, NUCB2,
DHCR24, ELL2, MANF, GDF15, KDELR3, HSPA5, JMJD6, EIF5, ACBD3, PSAT1, DUSP6, NT5E, RABAC1, UPP1, ARMCX3, PPP1R15A, DUSP5, SSR4, ARFGAP3, PGGHG, DDIT4, FOXD1, CDK5RAP3, CEBPB, NPC1,
TPP1, PSAP, XBP1, MX1, LARP6, HBP1, DHRS3, MORF4L2, PHLDA2, LONP1, IRF7, PGM3, TSPYL2, IFITM1, HACD1, CHAC1, SEC31A, CXCL8, ELOVL5, MTHFD2, FOXO3, SLC7A5, MICAL2, TXNRD1, EDEM1,
TCEA1, HYOU1, SLC19A2, CEMIP, IFRD1, CNPY3, LIN37, DNAJC10, SVIL, DNAJB6, TSC22D3, MYDGF

Down-regulated or lower (245):
MCM3, HMMR, SYNPO, CAV2, AK4, KIF18B, GPM6A, CSE1L, PRC1, S100A7, DTL, TUBB4B, JPT1, TFDP1, NIT2, ESPL1, NAT1, HOXB7, CALD1, NAA15, F2R, RRM2, MAF, PTDSS1, NDUFB3,
SUV39H1, NID1, TPX2, ARHGDIB, FGFR3, HELLS, S100A8, SUCLG2, MCM4, ZBTB20, DUT, POLE2, GTSE1, PARP1, SFPQ, CCNB1, MECOM, FRZB, C7, KIF15, PTTG1, CAMK2N1, SPARCL1, WWTR1, MRPL39,
NLRP2, CYCS, FBLN5, PTHLH, NUSAP1, PRR11, TOX3, CCND1, FILIP1L, CTSC, SELENOP, SPC25, PRSS23, SHCBP1, MCM6, NUP37, LIG1, PLK1, NOP16, FGL2, COL1A2, TRIM14, KIF20A, TNFSF10, RAD54B,
DLGAP5, CHL1, PRKAR2B, CPB1, NCAPD3, PGAM1, CFH, PUDP, FXYD3, PSMA4, MCM10, CRIM1, ADD3, PPIH, NR2F2, PRKCB, GPI, COL4A6, CDC7, RBP1, CDCA8, COL4A5, KPNA2, ELAC2, DDHD2,
CILP, VAMP8, ASPM, MGP, UNG, CDC25A, GTF2H5, UCP2, IDH2, RARRES2, SDC2, COL3A1, PIP4K2B, MAGEA3, PPP2R1B, CDKN2C, NTS, NDUFB2, TYRP1, DHFR, AURKA, MRPL35, ALDH1A1, PRIM1, TMPO,
ACOT7, EFEMP1, DLK1, SNRNP25, NDUFA8, TSPAN8, UMOD, VRK1, GINS1, FEN1, PBK, NPY1R, ACTG2, ECI2, MTF2, GBP1, CCNA2, SMC2, HACD2, GUCY1A1, NCAPH, MAD2L1, OIP5, PCNA, FABP5,
HMGN3, UBE2C, CCND3, KIFC1, TMEM176B, TOP2A, CLU, CENPU, GYS1, TMEM176A, ATP5MC3, PODXL, TCP1, ICMT, SOSTDC1, HOXC6, PTGER3, CLCA2, CROT, TNC, MKI67, FANCI, TRIP13, VDAC3, EIF5A,
MYH10, MYBL2, SELENOW, CCNF, PPP1R1A, RRM1, STMN1, SRM, MSL1, GINS2, LUM, PBX3, CCNB2, CASP6, DMD, EXOSC2, BIRC5, NDN, LASP1, MXRA5, IARS2, TMEM14A, NAAA, GJA1, HOXA10,
TSPAN12, CENPF, GALNT11, IGSF3, LANCL1, LMO2, NEK2, ZWINT, HSD17B2, NAE1, ATP5IF1, ABCD3, BUB1, OLFM1, PCLAF, TYMS, CA12, MED24, MYCBP, TCF21, TACC3, CEACAM5, FERMT1, UMPS, TUBB2A,
ZNF544, NME4, RELN, HSPA8, GSTM3, CAV1, MRPL16, CDCA3, DPYSL3, CDK1, RACGAP1, TPM1, CXCL14, CXCL12, RGS2, IL27RA, CDC42, ADH1B, CYP26B1, GAL
